Gene set: albendazole-7164
Species: Homo sapiens
Database: Harmonizome dataset CMAP Signatures of Differentially Expressed Genes for Small Molecules
Set type: small molecule perturbation
Association: gene-small molecule associations by differential expression of gene following small molecule perturbation
Measurement: gene expression by microarray

Increased expression (100):
- AFF4 (ALF transcription elongation factor 4)
- SLC7A11 (solute carrier family 7 member 11)
- RBM5 (RNA binding motif protein 5)
- BBC3 (BCL2 binding component 3)
- KRIT1 (KRIT1 ankyrin repeat containing)
- AKR1C2 (aldo-keto reductase family 1 member C2)
- DLC1 (DLC1 Rho GTPase activating protein)
- CACNB4 (calcium voltage-gated channel auxiliary subunit beta 4)
- SBF1 (SET binding factor 1)
- ABCA12 (ATP binding cassette subfamily A member 12)
- LSM4 (LSM4 homolog, U6 small nuclear RNA and mRNA degradation associated)
- LPIN1 (lipin 1)
- TNFAIP1 (TNF alpha induced protein 1)
- TGFA (transforming growth factor alpha)
- ZNF609 (zinc finger protein 609)
- FYB1 (FYN binding protein 1)
- SLC2A6 (solute carrier family 2 member 6)
- ITGA5 (integrin subunit alpha 5)
- CASP3 (caspase 3)
- LTC4S (leukotriene C4 synthase)
- IL1RN (interleukin 1 receptor antagonist)
- EGFR (epidermal growth factor receptor)
- FLJ11292
- LOC257152
- SLC35A2 (solute carrier family 35 member A2)
- GRK4 (G protein-coupled receptor kinase 4)
- FLT4 (fms related receptor tyrosine kinase 4)
- RIN2 (Ras and Rab interactor 2)
- IFNA16 (interferon alpha 16)
- CEACAM5 (CEA cell adhesion molecule 5)
- MAFF (MAF bZIP transcription factor F)
- EMC1 (ER membrane protein complex subunit 1)
- SCAPER (S-phase cyclin A associated protein in the ER)
- EPHA3 (EPH receptor A3)
- ICAM1 (intercellular adhesion molecule 1)
- RARA (retinoic acid receptor alpha)
- VPS45 (vacuolar protein sorting 45 homolog)
- NF2 (NF2, moesin-ezrin-radixin like (MERLIN) tumor suppressor)
- PDLIM5 (PDZ and LIM domain 5)
- PRG4 (proteoglycan 4)
- ENTPD1 (ectonucleoside triphosphate diphosphohydrolase 1)
- PLA2G4C (phospholipase A2 group IVC)
- ZNF862 (zinc finger protein 862)
- ZER1 (zyg-11 related cell cycle regulator)
- CGREF1 (cell growth regulator with EF-hand domain 1)
- HRK (harakiri, BCL2 interacting protein)
- TEX261 (testis expressed 261)
- MAN1A1 (mannosidase alpha class 1A member 1)
- EPB41L1 (erythrocyte membrane protein band 4.1 like 1)
- RGS9 (regulator of G protein signaling 9)
- TNFRSF10B (TNF receptor superfamily member 10b)
- ALDH3A1 (aldehyde dehydrogenase 3 family member A1)
- RELB (RELB proto-oncogene, NF-kB subunit)
- RCN1 (reticulocalbin 1)
- CLSTN2 (calsyntenin 2)
- LLPH (LLP homolog, long-term synaptic facilitation factor)
- KLF1 (KLF transcription factor 1)
- MGLL (monoglyceride lipase)
- EXTL3 (exostosin like glycosyltransferase 3)
- KLF13 (KLF transcription factor 13)
- HLA-DPA1 (major histocompatibility complex, class II, DP alpha 1)
- MYL4 (myosin light chain 4)
- CLCN7 (Cl-/H+ antiporter 7)
- FGF6 (fibroblast growth factor 6)
- INTS7 (integrator complex subunit 7)
- FZR1 (fizzy and cell division cycle 20 related 1)
- KCND3 (potassium voltage-gated channel subfamily D member 3)
- NUPR1 (nuclear protein 1, transcriptional regulator)
- NR3C1 (nuclear receptor subfamily 3 group C member 1)
- DDIT4 (DNA damage inducible transcript 4)
- IGFBP5 (insulin like growth factor binding protein 5)
- RRP12 (ribosomal RNA processing 12 homolog)
- PIK3CD (phosphatidylinositol-4,5-bisphosphate 3-kinase catalytic subunit delta)
- ING4 (inhibitor of growth family member 4)
- HPGD (15-hydroxyprostaglandin dehydrogenase)
- SRCAP (Snf2 related CREBBP activator protein)
- ARHGEF2 (Rho/Rac guanine nucleotide exchange factor 2)
- NAG18
- SSPN (sarcospan)
- PDE11A (phosphodiesterase 11A)
- TNFAIP3 (TNF alpha induced protein 3)
- VIPR2 (vasoactive intestinal peptide receptor 2)
- PCDHB17P (protocadherin beta 17 pseudogene)
- DXO (decapping exoribonuclease)
- LTB (lymphotoxin beta)
- SUGP1 (SURP and G-patch domain containing 1)
- ZNF440 (zinc finger protein 440)
- MYCL (MYCL proto-oncogene, bHLH transcription factor)
- ONECUT2 (one cut homeobox 2)
- RIGI (RNA sensor RIG-I)
- CEMP1 (cementum protein 1)
- VLDLR (very low density lipoprotein receptor)
- BICDL1 (BICD family like cargo adaptor 1)
- BAIAP2 (BAR/IMD domain containing adaptor protein 2)
- PMS2P2 (PMS1 homolog 2, mismatch repair system component pseudogene 2)
- USF2 (upstream transcription factor 2, c-fos interacting)
- TRAK1 (trafficking kinesin protein 1)
- ADAM22 (ADAM metallopeptidase domain 22)
- IGFALS (insulin like growth factor binding protein acid labile subunit)
- SCUBE3 (signal peptide, CUB domain and EGF like domain containing 3)

Decreased expression (98):
ACIN1, AHDC1, ARRB2, ASAP1-IT1, BPHL, C11orf68, C1orf35, CAMTA2, CBX4, CEBPZ, CHST12, COX16, CRBN, CYP26A1, DNAJC17, DNM1, DTX2P1-UPK3BP1-PMS2P11, EIF5A2, EXTL2, FAM53B, FBXL6, FBXW12, FBXW7, FKBP10, FZD4,
GALK1, GAN, GLI3, GPATCH3, GRWD1, H2AC14, H2BC9, HLA-DRB1, HOXC11, HPS6, INPP5E, KCTD20, KLHL2, KRT8P12, LAMB3, LMCD1, LRP5, MAP1S, MAST3, MEIS1, METTL4, MMP9, MORC3, MSX1, MT1H,
NCAM2, NOTCH1, NUS1P3, OSGEPL1, P2RY6, PARP16, PC, PCDHB3, PCSK7, PIN1, PLA2G15, POLR3F, PUS7L, QTRT1, RHPN1-AS1, RPRM, SETD6, SH2D4A, SLC25A23, SLC26A6, SLC2A8, SLC41A3, SLC46A3, SMG1, SMPD2,
SOX12, SP140L, TAF5L, TBX19, TESK1, THBS3, TMEM115, TRAF2, TRAPPC14, TRAPPC2, TRIM52, TUBA3C, TUBB, TUBB4B, URGCP, USP5, ZBTB6, ZNF180, ZNF205, ZNF552, ZNF574, ZNF7, ZNHIT2
